# Pyridoxine_NCI-H661

Organism: Homo sapiens
Source: Harmonizome dataset Tahoe Therapeutics Tahoe 100M Perturbation Atlas
Set type: drug perturbation
Association: gene-drug perturbation associations by differential expression of gene following drug perturbation
Measurement: gene expression by RNA-seq

Pyridoxine perturbation in NCI-H661 cell line (Tahoe Therapeutics)

Increased expression (100):
PHIP, CDH6, LRRC4C, CDH10, COL11A1, AHNAK, WSB1, PGK1, P4HA1, ERBB4, PCDH9, UBR5, GPC3, RAPGEF2, PCLO, HSPA5, NCAM2, IGF2BP2, COL1A2, NIPBL, GAPDH, UACA, FN1, RSF1, CRISPLD1,
HELZ, MMAB, CHD1, SOX5, CTNNA3, PROS1, ANK2, H1-0, PRTG, CTNNA2, NHSL1, BBX, PIAS1, KMT2C, PAN3, RAD51B, MED13, CEP350, CUX1, LSM14A, BMPR1A, BLTP1, SCAF11, SETD2, PRKRIP1,
BNIP3, EPS15, PFKFB4, YWHAE, USP34, FBXL17, NCOR1, DCAF7, PDK3, MTREX, IGF2BP3, TCEA1, RPS6KA3, EIF1, FTL, DYNC2H1, KDM3A, TNKS, MARCHF6, PLEKHA5, ENO1, PBX3, WWC2, TOP2A, CAPZA1,
UBA2, SEC62, ADGRL3, PARD3B, PGAP1, KDM2A, XPO1, FST, TMEM41B, BIRC6, FBXL20, VPS54, PAFAH1B1, RBM39, SF3B1, LMO7, FOXN2, DNAJC1, CLASP2, MAP4K3, NDUFS1, RSL1D1, TRIM2, GRM1, RPL11

Decreased expression (100):
- HDAC9 (histone deacetylase 9)
- ZEB2 (zinc finger E-box binding homeobox 2)
- ZC3HAV1 (zinc finger CCCH-type containing, antiviral 1)
- HSPD1 (heat shock protein family D (Hsp60) member 1)
- COL5A2 (collagen type V alpha 2 chain)
- FNDC3A (fibronectin type III domain containing 3A)
- SPAG9 (sperm associated antigen 9)
- DST (dystonin)
- VIM (vimentin)
- HNRNPA2B1 (heterogeneous nuclear ribonucleoprotein A2/B1)
- SFRP4 (secreted frizzled related protein 4)
- HNRNPH1 (heterogeneous nuclear ribonucleoprotein H1)
- HSP90AA1 (heat shock protein 90 alpha family class A member 1)
- LOC102724023 (glutamine amidotransferase class 1 domain containing 3B)
- TMSB4X (thymosin beta 4 X-linked)
- RASAL2 (RAS protein activator like 2)
- MEF2C (myocyte enhancer factor 2C)
- USP25 (ubiquitin specific peptidase 25)
- HCN1 (hyperpolarization activated cyclic nucleotide gated potassium channel 1)
- YES1 (YES proto-oncogene 1, Src family tyrosine kinase)
- POTEF (POTE ankyrin domain family member F)
- CABLES1 (Cdk5 and Abl enzyme substrate 1)
- PDGFC (platelet derived growth factor C)
- DPYD (dihydropyrimidine dehydrogenase)
- RBMS3 (RNA binding motif single stranded interacting protein 3)
- ANXA1 (annexin A1)
- HSP90AB1 (heat shock protein 90 alpha family class B member 1)
- SAMD4A (sterile alpha motif domain containing 4A)
- NFKBIA (NFKB inhibitor alpha)
- RIGI (RNA sensor RIG-I)
- GLS2 (glutaminase 2)
- FUS (FUS DNA/RNA binding protein)
- PRKDC (protein kinase, DNA-activated, catalytic subunit)
- MB21D2 (Mab-21 domain containing 2)
- ATP5F1B (ATP synthase F1 subunit beta)
- TSC22D2 (TSC22 domain family member 2)
- ANKRD33B (ankyrin repeat domain 33B)
- EIF4G2 (eukaryotic translation initiation factor 4 gamma 2)
- CSRNP3 (cysteine and serine rich nuclear protein 3)
- RHEB (Ras homolog, mTORC1 binding)
- UBE2D3 (ubiquitin conjugating enzyme E2 D3)
- SEMA3C (semaphorin 3C)
- SQSTM1 (sequestosome 1)
- ZNF608 (zinc finger protein 608)
- POLR2A (RNA polymerase II subunit A)
- ZSWIM6 (zinc finger SWIM-type containing 6)
- HMCN1 (hemicentin 1)
- ENAH (ENAH actin regulator)
- NTM (neurotrimin)
- ISG15 (ISG15 ubiquitin like modifier)
- BAZ1A (bromodomain adjacent to zinc finger domain 1A)
- SMG7 (SMG7 nonsense mediated mRNA decay factor)
- CRY1 (cryptochrome circadian regulator 1)
- CADM2 (cell adhesion molecule 2)
- INTS6 (integrator complex subunit 6)
- TMTC2 (transmembrane O-mannosyltransferase targeting cadherins 2)
- TMSB10 (thymosin beta 10)
- SYNCRIP (synaptotagmin binding cytoplasmic RNA interacting protein)
- SRSF3 (serine and arginine rich splicing factor 3)
- BACH2 (BACH transcriptional regulator 2)
- SFPQ (splicing factor proline and glutamine rich)
- NUP153 (nucleoporin 153)
- ADGRG6 (adhesion G protein-coupled receptor G6)
- STAG2 (STAG2 cohesin complex component)
- ACTG1 (actin gamma 1)
- IVNS1ABP (influenza virus NS1A binding protein)
- TRIO (trio Rho guanine nucleotide exchange factor)
- EXT1 (exostosin glycosyltransferase 1)
- RAB31 (RAB31, member RAS oncogene family)
- OPHN1 (oligophrenin 1)
- TRPS1 (transcriptional repressor GATA binding 1)
- ATF6 (activating transcription factor 6)
- GNB1 (G protein subunit beta 1)
- SIK2 (salt inducible kinase 2)
- CTPS1 (CTP synthase 1)
- FOXO1 (forkhead box O1)
- STAT1 (signal transducer and activator of transcription 1)
- PDCD5 (programmed cell death 5)
- ITSN2 (intersectin 2)
- SLIT2 (slit guidance ligand 2)
- DNAH14 (dynein axonemal heavy chain 14)
- ARB2A (ARB2 cotranscriptional regulator A)
- YWHAB (tyrosine 3-monooxygenase/tryptophan 5-monooxygenase activation protein beta)
- YBX1 (Y-box binding protein 1)
- HNRNPH3 (heterogeneous nuclear ribonucleoprotein H3)
- COTL1 (coactosin like F-actin binding protein 1)
- TAS2R14 (taste 2 receptor member 14)
- RPL37 (ribosomal protein L37)
- PSMD1 (proteasome 26S subunit, non-ATPase 1)
- BMPR2 (bone morphogenetic protein receptor type 2)
- CRIM1 (cysteine rich transmembrane BMP regulator 1)
- KCNQ5 (potassium voltage-gated channel subfamily Q member 5)
- ANKHD1 (ankyrin repeat and KH domain containing 1)
- BCAS3 (BCAS3 microtubule associated cell migration factor)
- SYT1 (synaptotagmin 1)
- TPX2 (TPX2 microtubule nucleation factor)
- TGFB2 (transforming growth factor beta 2)
- EIF5AL1 (eukaryotic translation initiation factor 5A like 1)
- ILF3 (interleukin enhancer binding factor 3)
- VCL (vinculin)
